Gene set: AA-02-FS13_0.1uM
Species: Homo sapiens
Database: Harmonizome dataset NIBR DRUG-seq U2OS MoA Box Gene Expression Profiles
Description: Dose=0.1uM, Benzylhydrazine (Novartis, 11157)
Link: https://pubchem.ncbi.nlm.nih.gov/compound/11157
Set type: drug perturbation
Association: gene-drug perturbation associations by differential expression of gene following drug perturbation
Measurement: gene expression by RNA-seq

Increased expression (12):
RPS14, RPL38, RPSA, RPS15, RPS29, RPS27, COX8A, ROMO1, TFDP1, UQCR10, POLR2F, MLF2
